Down-regulated Genes In Brown Adipose Tissue Of HD Q175 Mice PMID26900923
Homo sapiens, Enrichr library HDSigDB Human 2021

Study: PMID:26900923
Set type: gene signatures collected for Huntington's disease research
Resource: https://www.hdinhd.org/

Genes (999):
ABAT ABCB4 ABI3BP ABLIM2 ABRA ACE ACHE ACKR2 ACSL6 ACTA1 ACTC1 ACTN2 ACTN3 ACVR1B ADAM33 ADAMTS14 ADAMTS16 ADAMTS5 ADAMTSL4 ADCY2 ADCY7 ADGRD1 ADGRE1 ADGRE4P ADSS1
AEBP1 AGBL1 AGPAT4 AGT AIF1L AK1 AKAP6 AKR1C1 AKR1C2 AKR1C3 AKR1C4 ALDH1A1 ALDH1A2 ALDH1A3 ALOX5 ALOX5AP ALPK2 ALPK3 AMOT AMPD1 ANG ANK1 ANK3 ANKRD2 ANKRD23
ANKRD33B ANO5 ANPEP ANTXR1 ANXA1 AOAH AOX3P APAF1 APOBEC2 APOD APOLD1 AQP4 ARAP1 ARHGAP15 ARHGAP20 ARHGAP44 ARHGAP45 ARHGEF10L ARMCX4 ARPP21 ARRB2 ARSG ART1 ART5 ASB10
ASB11 ASB14 ASB15 ASB16 ASB18 ASB2 ASB4 ASB5 ATCAY ATF3 ATP13A5 ATP1B1 ATP1B4 ATP2A1 ATP2B3 ATP5MC1 ATP6V0E2 ATP8B1 AXL B3GALT1 B4GALT6 BDH1 BDH2 BEST1 BEST3
BEX1 BEX2 BICC1 BIN1 BMP1 BST1 BTK C1QA C1QB C1QC C1QTNF1 C1QTNF6 C1R C1S C2 C4A C4B C4B_2 C6 CACHD1 CACNA1E CACNA1S CACNA2D1 CACNB1 CACNG1
CACNG6 CADM3 CALML4 CAMK1D CAMK2A CAMK2G CAND2 CAP2 CAPN3 CAPN5 CASP1 CASQ1 CASQ2 CASR CASS4 CASTOR2 CASTOR3P CATSPER4 CAV3 CAVIN4 CCDC136 CCDC146 CCL11 CCL13 CCL15
CCL23 CCL24 CCL8 CCN3 CCN5 CCNO CD109 CD163 CD200R1 CD200R1L CD209 CD24 CD248 CD276 CD300A CD300C CD300LB CD300LD CD300LF CD33 CD34 CD37 CD55 CD74 CD83
CD9 CDC14A CDH11 CDH15 CERCAM CFB CFH CFP CHODL CHP2 CHRD CHRDL1 CHRNA1 CHRNA10 CHRND CHRNE CHST1 CILP CIMAP1D CITED4 CKM CKMT2 CLCN1 CLEC10A CLEC12A
CLEC3B CLEC4A CLEC4C CLEC7A CLIP4 CLMP CLU CMA1 CMAHP CMTM3 CMTM7 CMYA5 CNKSR1 CNNM4 CNR1 CNRIP1 CNTFR COBL COL14A1 COL16A1 COL1A1 COL1A2 COL3A1 COL5A1 COL5A2
COLEC12 COLQ COX6A2 CPA3 CPNE2 CPXM1 CPXM2 CRHR2 CRYAB CSF1 CSF1R CSF2RB CSF3R CST6 CTNNA3 CTSC CTSH CTSK CTSL CTSV CTXN3 CXCL1 CXCL13 CXCL2 CXCL3
CXCR1 CXCR2 CYBB CYFIP2 CYP11A1 CYP7B1 CYSLTR1 CYTH4 DAB2 DACH2 DACT1 DAPP1 DBN1 DCLK1 DCN DCT DDIT4L DENND4B DES DHRS7C DKK2 DKK3 DMKN DNAJB5 DNAJC12
DNAJC27 DNASE1L1 DNM1 DOCK11 DOK5 DPP4 DPT DPYSL3 DSE DTNA DUOX1 DUOXA1 DUSP10 DUSP13B DUSP29 DYNC2LI1 DYSF DZIP1 E2F3 ECM1 EDA2R EEF1A2 EEPD1 EFCAB6 EFEMP2
EFHD1 EGF EGFR EGR2 EHD4 EHHADH EMB EMILIN2 EMX2 EMX2OS ENO3 ENPP1 ENTPD2 EPDR1 ESM1 ETV4 EVC EVC2 EVI2A EXPH5 EXTL1 EYA1 EYA4 F13A1 F5
FAM131A FAM131B FAM171B FAM174B FAM78A FBLN1 FBLN2 FBLN7 FBN1 FBXO40 FCER1A FCGR2A FCGR2B FCGR2C FCN1 FCN2 FCRL2 FFAR2 FGF13 FGF7 FGFBP1 FHIP1A FHL2 FITM1 FKBP10
FLNC FLRT2 FN1 FNDC1 FNDC4 FOLR2 FOLR3 FOSB FREM2 FRMD4B FRMD7 FSD1L FSTL1 FXYD2 FXYD6 FXYD6P3 FZD10 FZD10-AS1 FZD3 FZD9 GABRA3 GADD45A GADL1 GALNT17 GAS7
GDAP1 GEM GFPT2 GLB1L2 GMFG GOLM2 GOT2 GPC1 GPC3 GPC6 GPSM2 GPT2 GREM2 GRN GSN GXYLT2 H1-9P HACD4 HAS1 HAS2 HDAC9 HEXB HHATL HIVEP3 HJV
HLA-DMB HLA-DQA1 HLA-DQA2 HLA-DQB1 HLA-DQB2 HMGN2 HOMER2 HOXD9 HPSE HRC HRH1 HS3ST5 HSPB2 HSPB6 HSPB7 ICAM1 IFITM1 IFITM2 IFITM3 IFNGR2 IGDCC4 IGFBP4 IGFBP6 IGFN1 IGSF1
IL10RA IL12A IL13RA1 IL18 IL1B IL1R2 IL1RAP IL33 IL33R IL36R ILDR2 ING2 INPP5J IP6K3 IPMK IRF5 IRX5 ISLR ISLR2 ITGA11 ITGA5 ITGA9 ITGAM ITGB1BP2 ITGB3
ITGB6 ITGBL1 ITM2A JCHAIN JPH1 JPH2 JPT1 JSRP1 KBTBD12 KCNA7 KCNC1 KCNC4 KCNE4 KCNH4 KCNJ12 KCNJ18 KCNJ2 KCNMA1 KCNN3 KIAA0408 KIAA0513 KIF3C KIF5C KLF11 KLHL13
KLHL23 KLHL30 KLHL31 KLHL33 KLHL34 KLHL38 KMO KRTDAP KTN1 KY LAMC2 LARP6 LBP LDB3 LEPR LGI2 LHFPL2 LIF LILRA1 LILRA2 LILRA3 LILRA4 LILRA6 LILRB1 LILRB2
LILRB5 LIMA1 LINGO3 LMCD1 LMOD1 LMOD2 LMOD3 LNPK LOXL2 LOXL4 LPAR1 LRP2BP LRP4 LRRC14B LRRC17 LRRC2 LRRC20 LRRC25 LRRC30 LRRC38 LRRC74B LRRFIP1 LRRN1 LRRN4CL LRTM2
LSMEM1 LSP1 LTBP1 LUM LXN LY86 LYVE1 LYZ MAF MAN1A1 MAP3K14 MARCKSL1 MB MB21D2 MBOAT1 MDGA1 MEF2C MEIS3 MEIS3P1 MEIS3P2 METTL21C MFAP4 MFAP5 MIAT MICOS10-NBL1
MLF1 MLIP MLLT11 MMP10 MMP14 MMP2 MMP27 MMP3 MMP9 MN1 MRC1 MRGPRX2 MRGPRX3 MRGPRX4 MRLN MS4A4A MS4A4E MS4A7 MS4A8 MSANTD3-TMEFF1 MSTN MXRA8 MYADML2 MYBPC1 MYBPC2
MYF5 MYF6 MYH1 MYH13 MYH15 MYH2 MYH3 MYH4 MYH6 MYH7 MYH7B MYH8 MYL1 MYL10 MYL2 MYL3 MYLK2 MYLK4 MYMK MYO18B MYOC MYOD1 MYOF MYOG MYOM1
MYOM2 MYOM3 MYOT MYOZ1 MYOZ2 MYOZ3 MYPN MZB1 NAAA NAB2 NBL1 NCF1 NCF1B NCF1C NDRG4 NEB NEU2 NEURL1 NEURL3 NEXN NFAM1 NFATC2 NHSL1 NIPAL2 NMRK2
NNT NOS1 NOVA1 NOX4 NPL NQO1 NR1H4 NRAP NUAK1 NUCB2 OAF OAT OBSCN OGN OLFML2B OLFML3 OPCML P2RX7 P2RY6 P4HB PACSIN3 PADI2 PADI4 PAK1 PAM
PAMR1 PARP8 PAX3 PAX7 PCOLCE2 PCP4L1 PDE4DIP PDGFRA PDLIM3 PDLIM7 PDPN PF4 PF4V1 PFKFB4 PFKM PFN2 PGAM2 PGPEP1L PHETA2 PHF24 PHKA1 PHKG1 PI15 PI16 PILRB
PITX2 PKIA PKNOX2 PLA1A PLA2G4A PLA2G4E PLAAT1 PLAC8 PLAGL1 PLAT PLAU PLCD4 PLCL2 PLD4 PLEKHO2 PLK3 PLPP7 PNCK PODXL2 POPDC1 POPDC3 PPP1R12B PPP1R14C PPP1R27 PPP1R3A
PPP2R2B PPP2R3A PRKAB2 PRKAG3 PRKAR2A PRKCB PRKCQ PRKG1 PRKG2 PROCR PROKR1 PRR29 PRR33 PRRX1 PRSS23 PRXL2B PSD3 PSTPIP2 PTGFR PTGIS PTGS2 PTP4A3 PTPN3 PTPRD PTPRF
PTPRJ PTPRO PTX3 PVALB PXYLP1 PYGM QPCT RAB11FIP5 RAB27B RAB32 RAB3IL1 RAB44 RAMP1 RAPGEFL1 RASGEF1A RASGRP4 RASSF5 RBFOX1 RBM24 RCAN2 RCN3 REEP1 RELT RETN RETNLB
RGS10 RGS18 RIIAD1 RILPL1 RMI2 RNASE4 RNASEL RNF157 RPL3L RPS6KA2 RRAGD RTL3 RTL6 RTN2 RYR1 S100A8 S100A9 S1PR2 SAA1 SAA2 SAA3P SAMD4A SASH3 SBK2 SBK3
SBSN SCARA3 SCARA5 SCIN SCN1B SCN2A SCN4A SCN4B SCUBE2 SDK1 SEC14L5 SEL1L3 SELP SEMA3C SEMA3D SEMA3E SEMA4D SEMA6C SERINC2 SERPINA3 SERPINB1 SERPINB6 SERPINB8 SERPINF1 SERPING1
SETD7 SFRP1 SFRP2 SFRP4 SFXN3 SGCA SGCG SGMS2 SGPP1 SH3BGR SH3BP1 SH3BP2 SH3RF2 SHC2 SHISA2 SHISA4 SIGLEC1 SIGLEC24P SIGLEC6 SIGLECL1 SIRPA SIRPB1 SIRPG SIX4 SLC16A12
SLC16A3 SLC25A12 SLC25A25 SLC2A13 SLC35F5 SLC38A3 SLC38A4 SLC41A3 SLC44A2 SLC45A3 SLC6A4 SLC8A1 SLC8A3 SLC9A2 SLC9A7 SLC9A9 SLCO2A1 SLCO3A1 SLCO5A1 SLN SMARCA1 SMCO1 SMPD3 SMPX SMTNL1
SMYD1 SNAI3 SOBP SOCS3 SOCS7 SPEG SPON2 SPSB4 SRC SRGAP3 SRL SRPK3 SRPX SSC5D ST3GAL2 ST8SIA5 STAB2 STAC2 STAC3 STC2 STEAP2 STON2 STYXL2 SUSD1 SVIL
SYCE2 SYK SYNC SYNPO SYNPO2 SYNPO2L SYPL2 SYTL2 TACC2 TBX15 TBX4 TBXAS1 TCAP TCEA3 TCEAL3 TCEAL5 TCEAL7 TEC TECRL TENM3 TF TFCP2L1 TGFB2 TGFBI THBS1
THBS2 THBS3 THBS4 THPO THY1 TICAM2 TIFA TIMP2 TIPE2 TLR2 TLR8 TMEFF1 TMEFF2 TMEM100 TMEM117 TMEM132C TMEM171 TMEM176A TMEM176B TMEM182 TMEM233 TMEM38A TMEM52 TMEM64 TMEM82
TMOD1 TMOD4 TMPRSS2 TNFAIP2 TNFAIP6 TNFRSF11B TNFRSF19 TNIK TNK1 TNNC1 TNNC2 TNNI1 TNNI2 TNNT1 TNNT3 TOGARAM2 TP63 TPM1 TPM2 TPM3 TPSAB1 TPSB2 TRDN TRHDE TRIM35
TRIM54 TRIM55 TRIM63 TRIM7 TRIM72 TSHR TSPAN8 TTC9 TTN TUBA4A TWF2 TXLNB TXNDC5 TYROBP UAP1L1 UBTD2 UGDH UGT1A10 UGT1A6 UGT1A7 UGT1A8 UGT1A9 USP13 VCAN VGLL2
VGLL3 VILL VIT VWA5A VWA7 WFDC1 WFDC21P WFIKKN2 WNK2 WNT10B WNT2 WNT4 WNT9A WSB1 XIRP1 XIRP2 XPNPEP2 YIPF7 ZBTB47 ZNF25 ZNF385A ZNF385B ZNF521 ZNF878
